BRD-K44432556_-666_A375_6.0_h_10.0_um
Homo sapiens, Harmonizome dataset LINCS L1000 CMAP Signatures of Differentially Expressed Genes for Small Molecules

Set type: small molecule perturbation
Association: gene-small molecule associations by differential expression of gene following small molecule perturbation
Measurement: gene expression by L1000 assay

Increased expression (146):
1060P11.3, ABCG1, ACKR3, ADM, ALDOC, ARHGEF2, ASNS, ASS1, ATF3, ATF4, BHLHE40, BNIP3, BNIP3L, BTG1, BTG2, CA1, CBS, CD55, CDKN1A, CDKN2A, CEBPB, CEBPG, CLDN3, CLDN4, COMP,
CTH, CXCL8, DDIT3, DDIT4, DNAJB2, DNAJB9, DUSP1, DUSP5, DUSP6, EFHD1, EGLN3, EGR1, EGR2, EGR3, ELL2, ENO2, ETS1, ETS2, F3, FAM162A, FAS, FHL2, FLG, FOS, FOSB,
G0S2, GADD45A, GADD45B, GARS1, GBE1, GFPT1, GLRX, GSE1, GUSBP11, HBEGF, HERPUD1, HILPDA, HK2, HMOX1, HSPA13, IER2, IER3, IER5, IFI27, IFRD1, IGFBP2, IGFBP3, IGHD, IGHM, IGKC,
IGLJ3, INHBA, IRF1, ISG20, JCHAIN, JUN, JUNB, JUND, KDM3A, KLF10, KLF4, LARP6, MAFF, MAP1LC3B, MCL1, MMP1, MT1M, MT1X, MTHFD2, MUC5B, MXI1, MYC, MZB1, NDRG1, NET1,
NFIL3, NR4A1, NR4A2, NUPR1, P4HA1, P4HA2, PCK1, PDGFA, PDK1, PFKFB3, PFKP, PGK1, PHGDH, PHLDA2, PMAIP1, PNMA2, POU2AF1, PPP1R15A, PSAT1, RGS16, RHOB, RIOK3, RNMT, SARS1, SERTAD2,
SFN, SHMT2, SIK1, SLC1A4, SLC2A3, SPAG4, STC1, STC2, TAF1D, TFF3, TNIP1, TRIB3, TSC22D3, TXNIP, UFM1, UGT2B17, VEGFA, VLDLR, WIPI1, XBP1, ZFP36

Decreased expression (55):
CYP1B1, CCNF, KIF18B, MGAT2, RIOX1, HPGD, LBR, HSPA8, NETO2, B3GNT1, CA12, CCNA2, TACC3, CCNB1, RAD9A, SPR, MTCL1, HSPA1A, KPNA2, KANK1, CAPN2, ASPM, IQGAP2, PLK1, TBC1D4,
FOXM1, TRIM14, PRC1, GTSE1, CEMIP2, CKAP2, HMMR, EXOSC4, DLGAP5, PON2, TOP2A, GAS2L1, UBE2S, MID1, TIPARP, TNFRSF21, COLEC12, POLE2, AURKA, CENPA, CDKN3, DNAAF2, KIF20A, FAM111A, CYFIP1,
COL3A1, IL6R, SPARC, CENPF, PBK
